# Anecortave-Acetate

Organism: Homo sapiens
Source: Enrichr library LINCS L1000 Chem Pert Consensus Sigs
Set type: genes differentially expressed after treatment with a drug or compound
Resource: https://maayanlab.cloud/sigcom-lincs/#/Download

Up-regulated or higher (247):
HIRA, CXCL13, TSEN2, PDIA3, MMP12, CHI3L1, TARBP1, KCTD12, KCNMA1, ALDH3A2, UBP1, PFN2, CLEC7A, TSC22D1, ZNF274, MEX3D, ALDH1A2, TSPAN7, NKX3-1, COL4A6, EIF1AY, TRIB2, SHTN1, PAWR, MYB,
SET, EEF2, RHOB, PCP4, GPNMB, TLR4, SCYL2, PEA15, EIF4G1, CNN3, ANKFY1, C1QB, PRPF8, PLAA, DNAJA1, MNDA, ACTR2, CKB, FXYD3, KCNMB1, YME1L1, TMPRSS2, PDGFC, FCER1G, ACSL3,
GZMA, G6PD, FCER1A, SPTAN1, GNA13, RNF130, NDRG3, COG7, KRT15, ACACA, MCM3, NAV2, RANBP9, FYB1, SORBS2, ADAMDEC1, MET, PAK1, BAZ1B, KDM5D, HIPK3, HIPK1, CTSZ, CTSS, PSIP1,
RERE, BNIP3, CAAP1, LY96, RNASE6, DPYSL3, NRP1, GNPTAB, TACSTD2, ACTN1, PMEPA1, HSD17B6, SRC, GBP1, STAP2, PUM2, UTRN, COL4A5, CXCL9, PSTPIP2, KCNS3, PRKAR2B, EXT1, PLAT, C1QA,
RPS4Y1, CASD1, TIMP3, CAPZB, PTGER4, SOX11, LRIF1, CSF1R, NPR3, TAL1, SH3BGRL, CALD1, ITPR1, CD69, FBXW2, HSPA5, RAB38, GRSF1, IFI16, JCHAIN, TARP, SVIL, ARHGEF3, CLIC4, COG5,
BCLAF1, ODC1, RNF11, SNRPD2, CXCL11, LAPTM5, CXCL10, PALLD, SLC39A6, EIF2AK1, SNX10, ADAM10, PJA2, EPB41L2, MEAF6, NOTCH2, CKAP4, SHROOM2, MLLT3, NPL, KLK3, RRS1, LEF1, AR, MAN1C1,
S100A8, STAM, DDX3Y, GIMAP4, CDK14, LMO4, HHEX, CD14, LMNB1, BASP1, LAPTM4B, MAOA, ARHGDIB, SULF1, KIF20A, CYBB, COCH, KPNA4, EML4, IL13RA2, FGL2, GTF2I, IL6ST, CASC3, SCN3A,
DNAJA3, ALDH1A3, SORT1, KCNN4, ITGB2, AMD1, FBXO11, E2F2, ACP5, HDGFL3, OSMR, TGFBR2, SFRP4, RAD23B, ITGB1BP1, EMP3, MCUB, CD9, GANAB, TGM2, WFDC2, GALNT14, NVL, CTNND1, FCGR2C,
CAPRIN1, CCN5, SRGN, HDAC2, IGSF6, TMEM158, DPYD, ME2, ITGBL1, FKBP1A, ADA2, SRSF1, ATXN10, NDFIP1, HACD1, TAX1BP3, TCTA, FHOD3, SMS, ANOS1, GASK1B, USP9Y, LTF, CSTA, MUC4,
RNF167, SLC14A1, CAPN7, FST, PTP4A1, SLC25A14, CCNA2, ALOX5AP, NFE2L3, HES1, LPAR6, YRDC, CITED2, ITGAM, TRAPPC3, RNF146, KLK2, MARCKS, NUPR1, ACP2, SCARB2, ZFAND5

Down-regulated or lower (247):
ACAA2, ACTA2, ADAMTS5, ADIRF, ADM, AKR1B10, AKR1C3, ALDOB, ANO1, ANPEP, ANXA4, APOB, AREG, ARHGEF40, ASPA, ASS1, ATP1B3, ATP6V0D1, BANP, BCAS1, BGN, BTG1, CA2, CALB1, CAPN6,
CASP2, CASP7, CD36, CDKN1A, CDKN1C, CFD, CHGB, CHRNA3, CIAO2B, CIB2, CLDN10, CLDN5, CLIC5, CLTB, COL9A3, COQ8A, COX5A, CPT1A, CRIP1, CRISPLD2, CSRP2, CST1, CTSE, CTSV, CXCL12,
CXCL14, CXCL5, CXCL8, CYBA, CYFIP2, CYP26B1, CYTL1, DAXX, DEFA5, DEFB1, DPEP1, DPP4, EEF1A2, EGLN3, EIF2S3, ENPEP, ETFA, ETNK1, EVA1B, F2RL1, FA2H, FABP4, FBN2, FBXL12, FBXO2,
FDXR, FGB, FGFR1, FGFR3, GALNT6, GATM, GCH1, GCNT3, GDF15, GJA1, GMDS, GOLGA8A, GOLGA8H, GOT1, GPC3, GPER1, GPX7, GREM1, GSTA1, HIP1R, HNRNPL, HOXC6, HSD17B2, HSPB1, HSPB8,
ICAM2, IFI35, IFI6, IFRD2, IL17RB, IL1R1, IL1R2, IMPA2, INHBB, INSR, ISG15, ISG20, ISYNA1, ITM2C, KLK6, KLK7, KRT19, KRT8, LAMA5, LAMP5, LGALS3, LGALS4, LPAR2, LY6D, LYZ,
MAP3K8, MATN2, MDK, MGLL, MME, MMP19, MMP3, MPST, MRPS16, MST1R, MT1E, MT1F, MT1G, MT1H, MT1HL1, MT1M, MT1X, MT2A, MUC2, MUC5AC, MX1, MX2, MYRF, NDE1, NFATC1,
NNMT, NQO1, NUP210, NUSAP1, NUTF2, OPHN1, OSTF1, PAF1, PBLD, PCDH9, PCK1, PDZK1, PERP, PFKFB3, PFKL, PGLS, PI3, PIK3C2B, PLCG2, PLIN2, PLK1, PLLP, PLXND1, PROM1, PRSS3,
PTGER3, RABAC1, RAMP1, RASSF2, RBM6, RBP4, RCAN1, REG1A, RGL2, RGS2, RGS5, RPS27L, S100A7, S100P, SCD5, SDC4, SELENOP, SELENOW, SEMA3B, SEMA5A, SERPINA5, SERPINI1, SFN, SLC12A2, SLC1A1,
SLC25A1, SLCO4A1, SLIRP, SLURP1, SMOX, SNAP25, SP100, SPATA2L, SPINK1, SPINT1, SPRR1A, SPRR2B, SPRY4, SST, STK10, STT3A, TAC1, TCTN2, TECR, TESC, TEX10, TF, TFF1, TFF2, TFF3,
TFRC, TGIF1, THBS4, TIMM9, TM4SF4, TNFAIP6, TNFRSF10B, TNNC1, TOB1, TP53I3, TPBG, TRAPPC2L, TSC22D3, TSPAN13, TSPAN8, TST, TUBB2A, UCP2, VILL, VSNL1, VWF, WDTC1
